Organism: Homo sapiens
Source: Enrichr library LINCS L1000 Chem Pert Consensus Sigs
Set type: genes differentially expressed after treatment with a drug or compound
Resource: https://maayanlab.cloud/sigcom-lincs/#/Download

Up-regulated or higher (244):
ABCA8, ABHD6, ACADVL, ADAMTS9, ADH1B, ADIRF, AKAP7, ALAS1, ALDH7A1, AMACR, AMIGO2, AMOTL2, AOC1, AQP1, ARHGEF40, ATP1A2, ATP1B3, ATP6V1F, C1QA, C1QB, C2CD5, C7, CCL19, CD163, CD2,
CD4, CD96, CDC42EP3, CDO1, CEACAM6, CEACAM7, CHD1, CHFR, CKM, CKS2, CLEC7A, CLU, COL14A1, CPB1, CST3, CTNS, CTSA, CTSD, CTSZ, CX3CL1, CX3CR1, CXCL11, CXCL13, CXCL14, CXCL9,
CYB5R1, CYBB, DLC1, DLG5, DNAJB6, DSG3, DUSP3, DVL3, E2F2, EIF1AY, EIF5, EIF6, ENC1, EPHB2, ESR1, EXT2, FAIM, FASTKD5, FBLN1, FBXL5, FBXO9, FCER1G, FGL2, FLNC, FLRT3,
FMO2, FOXD1, GALNT6, GATA2, GATAD2A, GBE1, GBP1, GBP2, GCH1, GCLM, GEM, GFPT2, GHR, GNA15, GPX3, GRAMD4, GULP1, GYG1, GZMA, GZMB, HBEGF, HCK, HMGB3, HMOX1, HNRNPAB,
HNRNPH1, HOXA5, HSPB8, ID2, IDH3B, IFI30, IGF1, IGFBP5, IL13RA2, IL7R, ISL1, ITGA4, ITGAE, ITGAL, ITGAM, ITGB2, JAM3, KLF4, KRT15, LAMP5, LCN2, LGALS2, LGALS3BP, LMNB1, LPXN,
LRP1, LTBP2, LY6E, LY86, MAFB, MAPK9, MELK, MFHAS1, MGLL, MLPH, MMP9, MOXD1, MPRIP, MRPL20, MRPS30, MS4A6A, MSL2, MSRB1, MSX1, MT1X, MTHFD1, NETO2, NID1, NIT2, NKG7,
NOVA1, NPC1, NRIP3, NSDHL, NUDT11, OLFM4, OLFML3, OXCT1, P2RX5, PDGFA, PFN2, PLAA, PLBD1, PLCXD1, PLIN2, PRRX1, PSMA1, PSMD11, PSMD13, PTGDS, PTGIS, PTN, RAD23B, RARRES2, RETREG1,
RGS5, RHCG, RNASE1, RPA3, S100A11, S100A12, S100A8, S100A9, SCAF4, SCPEP1, SERPINA1, SERPINB4, SERPING1, SFN, SFRP4, SGCB, SIDT2, SIK1, SLC20A1, SLC25A14, SLC25A46, SLC35D1, SLC3A1, SLC47A1, SLC4A2,
SLC5A6, SLCO1B3, SLIT2, SMAD7, SMAGP, SNRPB, SRC, STAB1, STC2, STRAP, STUB1, STX4, TAX1BP3, TBX3, TCIRG1, TCN1, TFF3, THBS4, TMEM176A, TMEM176B, TNKS2, TPBG, TPSAB1, TPSB2, TRH,
TSEN2, TSPAN13, TTC39A, TYMS, TYROBP, UGCG, USP7, WASL, WDR7, WDR77, XPO7, ZBTB35, ZBTB43, ZCCHC8, ZFP36, ZNF217, ZNF410, ZW10, ZWINT

Down-regulated or lower (242):
CNTN1, OSBPL10, SERF2, NDN, SELENOT, ADD3, CHL1, CITED2, GFOD1, CYP1B1, GRB7, SLC2A1, SST, CHCHD7, NAB1, CNP, SELENOP, ADI1, SERINC1, APOBEC3B, TMEM45A, TARBP1, FKBP11, SMARCA1, CPE,
ABLIM1, CREB3L2, TBL1XR1, SNCA, GATM, ISG15, UBE2J1, ANXA10, ADAM10, CP, FGB, IRS2, GPM6B, TSPAN8, SORL1, IGF2BP3, SLC1A1, COCH, TFRC, IFI6, NUAK1, COL11A1, HACD1, CELSR1, INSIG2,
VOPP1, FGG, DUSP22, TPD52, EPCAM, ACOX2, TM9SF3, FAM117A, MPHOSPH8, AKAP12, FST, BIK, GJA1, HBD, HERPUD1, COL9A3, ITPR1, PRDX2, DDIT4, TM4SF4, CD40, PPOX, GALNT7, SOCS2, SLC38A2,
CPS1, UGP2, TUBA4A, ORC1, NDRG1, BNIP3, AQP3, TNFSF10, PLCG2, SNAP25, TPM4, PSCA, CXCL5, VGLL4, BUB1, HLA-B, KIF20A, SEMA3A, CXADR, BACE2, DAP, PPP3CA, RNF128, PPP1R16B, PPFIBP2,
S100A7, TNFSF4, TF, ASPH, IL1B, ZNF467, TRAM1, GPATCH8, BPHL, IQGAP1, BMP4, HSP90B1, CD83, RGCC, HOOK2, SPINK1, CALB1, KRT19, CA2, GPRC5B, CLDN1, RGS10, SORBS2, HLA-A, MARCKS,
HPD, PDE1A, HMGCS2, CARMIL1, DNAJB9, CAVIN2, TGFA, GALNT3, IDH2, RTN2, ZHX2, ALCAM, IFITM1, LAMA3, ERBIN, ST6GAL1, PDLIM1, PEG10, CDH6, SREBF1, LXN, CRIP2, ARG2, RBMS1, REEP5,
TES, SLC4A4, TM4SF1, ABHD3, TBC1D9B, PLK2, SH3BGRL, SSR3, HYOU1, ATAD2, PIP, CSGALNACT1, PPBP, TTC3, PADI3, TFPI, HSPE1, SLPI, ITGAV, APOA1, MDH1, ZMYM2, TBC1D31, LEPR, CXCL8,
STX7, NPR3, PCDH9, CYB561, RASGRP3, LIMCH1, HHEX, COL4A5, ANXA3, DNAJC6, PLA2G4A, DDIT3, NDFIP1, AXIN1, JOSD1, DAZAP2, CDK14, FAM174B, ARNT2, SGCE, METRN, SERPINE2, TCEAL9, ZNF395, ITGB4,
AFP, ITGA3, HACD3, PKP2, KRT17, ARMCX2, PEBP1, CD55, EIF2S3, HECA, DPYSL3, MAL, CCNA1, FGA, RAB4A, COG7, TBC1D1, PSPC1, GPM6A, ETFA, EIF4B, CALCRL, ZKSCAN1, CNR1, FOLR1,
GADD45B, RCBTB2, TUBB2A, GPRC5C, PPP1R15A, AKR1C3, L1CAM, GNAI1, UGT2B28, PRKCH, KCNJ16, PDE4B, KRT7, JUNB, NTS, MSH2, PNOC

Gene list: Phenserine
